Organism: Homo sapiens
Source: Enrichr library LINCS L1000 Chem Pert
Set type: genes differentially expressed after treatment with a drug or compound
Resource: https://clue.io/

Up-regulated or higher (152):
AASS, ABCA1, ADCY2, ADH5, ADRA2A, AHNAK, AK2, AKR1B1, ALDH18A1, ALDH3A1, ALDOB, ANKRA2, AP1M2, APEH, APOE, AQP1, ARHGAP28, ARHGEF3, ARID5B, ARPC2, ASB4, ATP11A, AZGP1P1, BAP1, BATF,
BBS4, BCAN, BCL2L10, BCLAF1, BLTP1, BNC2, BOP1, BSPRY, BTG3, C1QA, C5, CA12, CACFD1, CACNG4, CACNG5, CALM3, CAPZA2, CARMIL1, CAV2, CBFA2T2, CCDC106, CCDC22, CCL25, CCR9, CD244,
CDC40, CDHR1, CEACAM7, CENPC, CFH, CHMP1B, CLDN7, CLN3, CLN8, CNPY2, CNTN1, CR2, CRKL, CTBP1, CYLD, DCLK1, DDX18, DDX28, DERA, DICER1, DLGAP4, DNAI2, DPM2, DSG2, DTL,
DUSP5, EDDM3B, EDEM3, ELAVL1, EML3, ENSA, EP400, EPHA3, EPS8, ERGIC3, ERLIN1, ESR1, FAM149B1, FN1, FOXC2, FZD3, GAS2, GPC1, GPR22, HEBP1, HEMK1, HLF, HLTF, HNF4G, HNRNPAB,
HNRNPM, HSD17B11, HSP90B1, HSPH1, IGHM, INTS3, INVS, ITGB3, ITPR1, JPT2, KANSL1L, KCND3, KLHL21, LAP3, LOXL1, LYRM1, MELK, METTL4, MIA2, NAXD, NFATC3, NPBWR2, NR2F6, NREP, NUSAP1,
OR10H2, PMM2, PMP22, PMPCA, PNLIPRP2, POLD4, POU5F1P4, PROS1, PTK2B, PTPRJ, RARB, RBM15B, RBMX, REG1CP, RNF34, SH3BP5, SLC2A6, SMC1A, SORBS3, ST3GAL6, SYK, TLCD3A, TMEM258, WNT7A, WSB2,
XYLB, ZNF586

Down-regulated or lower (49):
SLC26A1, MAPKAPK2, L1CAM, CALM1, PLCB3, MTCL1, FAR2, CCKBR, RECK, BCAR3, CCDC33, PAGR1, GSPT1, ANK2, EGFR, CCDC15, NRP1, TP53BP1, JADE2, ANAPC5, COPB2, OPRM1, LAMB4, NRXN3, IRF5,
ATP6V1A, CCNB2, ANGPTL4, CCL22, LPGAT1, USP7, OGT, LITAF, HROB, RREB1, NUS1P3, CNOT4, DCP1A, PPP1CA, ASS1, TMT1A, TEAD3, IFNW1, EZR, ITGBL1, HTR2C, H2BC8, HTR3A, CHL1

Gene set: CPC012 HT29 6H-k784-3187-10.0
